# Paclitaxel_HS-578T

Organism: Homo sapiens
Source: Harmonizome dataset Tahoe Therapeutics Tahoe 100M Perturbation Atlas
Set type: drug perturbation
Association: gene-drug perturbation associations by differential expression of gene following drug perturbation
Measurement: gene expression by RNA-seq

Paclitaxel perturbation in HS-578T cell line (Tahoe Therapeutics)

Increased expression (100):
IGFBP3, FN1, CDH13, ST3GAL1, CXCL8, STC1, ITGA2, HMGA2, RND3, SP100, SPARC, EEF2, RIGI, HIVEP2, CLMP, SOD2, MACF1, FNIP1, APP, TUBB, IL6ST, SPOCK1, PARP14, ZBTB38, MYH9,
EEF1A1, BRD2, JARID2, NAV2, PSD3, DCBLD2, GOLGB1, CLIC4, HSPA8, NALF1, LAMC1, TM4SF1, ANTXR2, VCL, ZC3HAV1, ANKRD11, VMP1, PPP1R15A, FBN1, PLSCR1, COL6A3, LPP, IFIT3, CTSB, PDLIM5,
STAT1, WWTR1, LHFPL2, EIF3A, RSAD2, HLA-E, POLR2A, SPTBN1, HLA-A, NPM1, TTC28, CMIP, HYCC1, IRAK2, IFIT2, NT5E, XYLT1, ATL1, EFNA5, IARS1, PALM2AKAP2, RPS2, KCNMA1, RFX8, IFI44L,
PGM3, IFI44, ANO10, SMG1, ZNF644, SPSB1, TUBB4B, EIF2AK2, TRPS1, ASPH, HSPA9, NRP1, HUWE1, NUMB, BTBD9, TAPBP, CDK13, PPFIBP1, SLC22A23, RABGEF1, ANKHD1, TRIM22, IFIH1, AGO2, YARS1

Decreased expression (100):
- HSPA5 (heat shock protein family A (Hsp70) member 5)
- TIMP3 (TIMP metallopeptidase inhibitor 3)
- VIM (vimentin)
- NDRG1 (N-myc downstream regulated 1)
- PLOD2 (procollagen-lysine,2-oxoglutarate 5-dioxygenase 2)
- GAPDH (glyceraldehyde-3-phosphate dehydrogenase)
- TMSB10 (thymosin beta 10)
- COL1A1 (collagen type I alpha 1 chain)
- SERPINE1 (serpin family E member 1)
- MT2A (metallothionein 2A)
- TRIO (trio Rho guanine nucleotide exchange factor)
- GBE1 (1,4-alpha-glucan branching enzyme 1)
- HSP90B1 (heat shock protein 90 beta family member 1)
- IER3 (immediate early response 3)
- MARCKS (myristoylated alanine rich protein kinase C substrate)
- PTMA (prothymosin alpha)
- FTL (ferritin light chain)
- ZNF292 (zinc finger protein 292)
- MAP1B (microtubule associated protein 1B)
- DPYSL3 (dihydropyrimidinase like 3)
- PABPC1 (poly(A) binding protein cytoplasmic 1)
- LGALS1 (galectin 1)
- S100A9 (S100 calcium binding protein A9)
- ATP13A3 (ATPase 13A3)
- ERO1A (endoplasmic reticulum oxidoreductase 1 alpha)
- MT1X (metallothionein 1X)
- RRBP1 (ribosome binding protein 1)
- UBR5 (ubiquitin protein ligase E3 component n-recognin 5)
- TGFBI (transforming growth factor beta induced)
- DLG1 (discs large MAGUK scaffold protein 1)
- ANXA2 (annexin A2)
- YWHAZ (tyrosine 3-monooxygenase/tryptophan 5-monooxygenase activation protein zeta)
- QKI (QKI, KH domain containing RNA binding)
- RUNX1 (RUNX family transcription factor 1)
- RLF (RLF zinc finger)
- COL5A1 (collagen type V alpha 1 chain)
- S100A10 (S100 calcium binding protein A10)
- USP3 (ubiquitin specific peptidase 3)
- TMSB4X (thymosin beta 4 X-linked)
- RPL35A (ribosomal protein L35a)
- PFN1 (profilin 1)
- PGK1 (phosphoglycerate kinase 1)
- RBMS3 (RNA binding motif single stranded interacting protein 3)
- ELL2 (elongation factor for RNA polymerase II 2)
- MICAL2 (microtubule associated monooxygenase, calponin and LIM domain containing 2)
- LMNA (lamin A/C)
- MBNL1 (muscleblind like splicing regulator 1)
- RPL23 (ribosomal protein L23)
- S100A6 (S100 calcium binding protein A6)
- RPL8 (ribosomal protein L8)
- RPS8 (ribosomal protein S8)
- CD44 (CD44 molecule (IN blood group))
- LMAN1 (lectin, mannose binding 1)
- DSTN (destrin, actin depolymerizing factor)
- ANKRD28 (ankyrin repeat domain 28)
- SMAD3 (SMAD family member 3)
- RPS19 (ribosomal protein S19)
- ESYT2 (extended synaptotagmin 2)
- EGR1 (early growth response 1)
- P4HA1 (prolyl 4-hydroxylase subunit alpha 1)
- MYOF (myoferlin)
- SEPTIN7 (septin 7)
- SBF2 (SET binding factor 2)
- RPL18 (ribosomal protein L18)
- PNRC1 (proline rich nuclear receptor coactivator 1)
- ACTN4 (actinin alpha 4)
- FAM162A (family with sequence similarity 162 member A)
- KLF7 (KLF transcription factor 7)
- ALCAM (activated leukocyte cell adhesion molecule)
- ARHGAP29 (Rho GTPase activating protein 29)
- KLF6 (KLF transcription factor 6)
- RPL19 (ribosomal protein L19)
- ITGA5 (integrin subunit alpha 5)
- GOLGA4 (golgin A4)
- RPL32 (ribosomal protein L32)
- DPYSL2 (dihydropyrimidinase like 2)
- TFPI (tissue factor pathway inhibitor)
- SH3BGRL3 (SH3 domain binding glutamate rich protein like 3)
- NPEPPS (aminopeptidase puromycin sensitive)
- NFATC2 (nuclear factor of activated T cells 2)
- CALM1 (calmodulin 1)
- CAVIN1 (caveolae associated protein 1)
- LRRFIP1 (LRR binding FLII interacting protein 1)
- CAV1 (caveolin 1)
- WSB1 (WD repeat and SOCS box containing 1)
- RPL12 (ribosomal protein L12)
- SERPINE2 (serpin family E member 2)
- TGFB1 (transforming growth factor beta 1)
- LOC102724023 (glutamine amidotransferase class 1 domain containing 3B)
- WASF2 (WASP family member 2)
- B2M (beta-2-microglobulin)
- RBPJ (recombination signal binding protein for immunoglobulin kappa J region)
- GNAS (GNAS complex locus)
- MLF1 (myeloid leukemia factor 1)
- NFIX (nuclear factor I X)
- BBX (BBX high mobility group box domain containing)
- NUCKS1 (nuclear casein kinase and cyclin dependent kinase substrate 1)
- UGCG (UDP-glucose ceramide glucosyltransferase)
- UBA6 (ubiquitin like modifier activating enzyme 6)
- TIMP1 (TIMP metallopeptidase inhibitor 1)
